Organism: Homo sapiens
Source: Harmonizome dataset Tahoe Therapeutics Tahoe 100M Perturbation Atlas
Set type: drug perturbation
Association: gene-drug perturbation associations by differential expression of gene following drug perturbation
Measurement: gene expression by RNA-seq

Increased expression (100):
- ERBB4 (erb-b2 receptor tyrosine kinase 4)
- COL11A1 (collagen type XI alpha 1 chain)
- CADM2 (cell adhesion molecule 2)
- PCLO (piccolo presynaptic cytomatrix protein)
- NTM (neurotrimin)
- ADGRL2 (adhesion G protein-coupled receptor L2)
- CDH10 (cadherin 10)
- IMMP2L (inner mitochondrial membrane peptidase subunit 2)
- HDAC9 (histone deacetylase 9)
- CTNNA2 (catenin alpha 2)
- RBMS3 (RNA binding motif single stranded interacting protein 3)
- ZEB2 (zinc finger E-box binding homeobox 2)
- DST (dystonin)
- SEMA3C (semaphorin 3C)
- NCAM2 (neural cell adhesion molecule 2)
- PCDH9 (protocadherin 9)
- CDH6 (cadherin 6)
- SLIT2 (slit guidance ligand 2)
- PEG10 (paternally expressed 10)
- SMYD3 (SET and MYND domain containing 3)
- SAMD4A (sterile alpha motif domain containing 4A)
- HCN1 (hyperpolarization activated cyclic nucleotide gated potassium channel 1)
- MAML2 (mastermind like transcriptional coactivator 2)
- CTNNA3 (catenin alpha 3)
- MEIS2 (Meis homeobox 2)
- PCDH7 (protocadherin 7)
- PBX3 (PBX homeobox 3)
- PARD3B (par-3 family cell polarity regulator beta)
- FOXP2 (forkhead box P2)
- SORBS2 (sorbin and SH3 domain containing 2)
- EEF1A1 (eukaryotic translation elongation factor 1 alpha 1)
- RALGAPA1 (Ral GTPase activating protein catalytic subunit alpha 1)
- CCDC102B (coiled-coil domain containing 102B)
- ITGAV (integrin subunit alpha V)
- TENM3 (teneurin transmembrane protein 3)
- SIK2 (salt inducible kinase 2)
- LYST (lysosomal trafficking regulator)
- H1-0 (H1.0 linker histone)
- SEMA3E (semaphorin 3E)
- DOCK5 (dedicator of cytokinesis 5)
- PRKD1 (protein kinase D1)
- ZC3H12B (zinc finger CCCH-type containing 12B)
- DSCAM (DS cell adhesion molecule)
- RASAL2 (RAS protein activator like 2)
- PLEKHG1 (pleckstrin homology and RhoGEF domain containing G1)
- GULP1 (GULP PTB domain containing engulfment adaptor 1)
- RIMS2 (regulating synaptic membrane exocytosis 2)
- SYT1 (synaptotagmin 1)
- TAS2R14 (taste 2 receptor member 14)
- COL5A2 (collagen type V alpha 2 chain)
- DPYD (dihydropyrimidine dehydrogenase)
- ADGRL3 (adhesion G protein-coupled receptor L3)
- SPIDR (scaffold protein involved in DNA repair)
- UTY (ubiquitously transcribed tetratricopeptide repeat containing, Y-linked)
- PDE4D (phosphodiesterase 4D)
- SLC5A3 (solute carrier family 5 member 3)
- EIF3A (eukaryotic translation initiation factor 3 subunit A)
- TCF12 (transcription factor 12)
- SEMA3A (semaphorin 3A)
- EIF4G3 (eukaryotic translation initiation factor 4 gamma 3)
- JMJD1C (jumonji domain containing 1C)
- ZFPM2 (zinc finger protein, FOG family member 2)
- TRIO (trio Rho guanine nucleotide exchange factor)
- ARB2A (ARB2 cotranscriptional regulator A)
- PLPP1 (phospholipid phosphatase 1)
- DENND5B (DENN domain containing 5B)
- TTC28 (tetratricopeptide repeat domain 28)
- VPS13B (vacuolar protein sorting 13 homolog B)
- KCNQ5 (potassium voltage-gated channel subfamily Q member 5)
- HNRNPC (heterogeneous nuclear ribonucleoprotein C)
- GPC3 (glypican 3)
- NRG1 (neuregulin 1)
- USH2A (usherin)
- SCN9A (sodium voltage-gated channel alpha subunit 9)
- HSP90AB1 (heat shock protein 90 alpha family class B member 1)
- HIVEP2 (HIVEP zinc finger 2)
- USP9X (ubiquitin specific peptidase 9 X-linked)
- FNIP1 (folliculin interacting protein 1)
- ADGRV1 (adhesion G protein-coupled receptor V1)
- NEBL (nebulette)
- ZNF608 (zinc finger protein 608)
- PROS1 (protein S)
- NSD3 (nuclear receptor binding SET domain protein 3)
- ARID1B (AT-rich interaction domain 1B)
- FNDC3A (fibronectin type III domain containing 3A)
- TBC1D5 (TBC1 domain family member 5)
- ZFHX4 (zinc finger homeobox 4)
- RIGI (RNA sensor RIG-I)
- STAT3 (signal transducer and activator of transcription 3)
- FRY (FRY microtubule binding protein)
- AFAP1 (actin filament associated protein 1)
- NBEAL1 (neurobeachin like 1)
- RPL3 (ribosomal protein L3)
- EPRS1 (glutamyl-prolyl-tRNA synthetase 1)
- ZBTB20 (zinc finger and BTB domain containing 20)
- CDH19 (cadherin 19)
- CSRNP3 (cysteine and serine rich nuclear protein 3)
- MAGI3 (membrane associated guanylate kinase, WW and PDZ domain containing 3)
- PRAG1 (PEAK1 related, kinase-activating pseudokinase 1)
- ANXA1 (annexin A1)

Decreased expression (100):
TMSB10 VIM PTMA TSC22D2 HSP90B1 HSPA5 RPS16 GAPDH POTEF RPLP1 RPS8 RPL35A RPS27A ATP5F1B PHIP NUCKS1 UPP1 NFKBIA GNAS RPL31 MRPS30 PDIA3 KMT2E WSB1 RLF
FTL RPL37 ISG15 PFN1 POLR2A RPL5 RPS12 RPL36A RPS13 MDK LHFPL6 TBC1D12 SRP54 RPLP2 RPS3 ACTG1 RPS25 KHDRBS1 ZNF292 TPT1 PPP1R12A RTN4 QKI PTP4A2 ENAH
B2M MTF2 CCN2 UBE2B BAZ2A RPS24 RERE RPS6 CNRIP1 USP3 AFF1 NACA KDM5B ACSL3 RPL12 RAB1A PPDPF RPS27 RPL30 RPS19 NOP58 MKLN1 APOE RPL28 ADAM9
PUM1 MAP1LC3B STRN3 DCAF7 MAP4 RPS29 HYCC1 STAG2 RPL9 SMC4 S100A10 RPS10 BRWD1 ASH1L HMGA1 RBM25 CITED2 RPL23 HMGB1 HSPB1 DYRK1A RPL37A SERF2 ATXN2 YY1

Set: Irinotecan_NCI-H661
Irinotecan perturbation in NCI-H661 cell line (Tahoe Therapeutics)
